Organism: Homo sapiens
Source: Enrichr library LINCS L1000 Chem Pert
Set type: genes differentially expressed after treatment with a drug or compound
Resource: https://clue.io/

Up-regulated or higher (79):
- RBPMS (RNA binding protein, mRNA processing factor)
- GPC1 (glypican 1)
- TIPARP (TCDD inducible poly(ADP-ribose) polymerase)
- GPX2 (glutathione peroxidase 2)
- ARL4C (ARF like GTPase 4C)
- GAS6 (growth arrest specific 6)
- NSDHL (NAD(P) dependent 3-beta-hydroxysteroid dehydrogenase NSDHL)
- ABHD4 (abhydrolase domain containing 4, N-acyl phospholipase B)
- ALDOC (aldolase, fructose-bisphosphate C)
- TNNT1 (troponin T1, slow skeletal type)
- INSIG1 (insulin induced gene 1)
- RHOB (ras homolog family member B)
- IMPA2 (inositol monophosphatase 2)
- CDKN1C (cyclin dependent kinase inhibitor 1C)
- DUSP1 (dual specificity phosphatase 1)
- TM7SF2 (transmembrane 7 superfamily member 2)
- IDI1 (isopentenyl-diphosphate delta isomerase 1)
- CES2 (carboxylesterase 2)
- CLIC3 (CLIC family member 3)
- DHCR24 (24-dehydrocholesterol reductase)
- CAP2 (cyclase associated actin cytoskeleton regulatory protein 2)
- PIR (pirin)
- RHOQ (ras homolog family member Q)
- ST3GAL5 (ST3 beta-galactoside alpha-2,3-sialyltransferase 5)
- PDLIM1 (PDZ and LIM domain 1)
- MSMO1 (methylsterol monooxygenase 1)
- FADS1 (fatty acid desaturase 1)
- PALLD (palladin, cytoskeletal associated protein)
- TNNC1 (troponin C1, slow skeletal and cardiac type)
- SPON2 (spondin 2)
- NIPSNAP1 (nipsnap homolog 1)
- CYP51A1 (cytochrome P450 family 51 subfamily A member 1)
- TFPI (tissue factor pathway inhibitor)
- PBXIP1 (PBX homeobox interacting protein 1)
- DSP (desmoplakin)
- AVPI1 (arginine vasopressin induced 1)
- SDC2 (syndecan 2)
- AHNAK2 (AHNAK nucleoprotein 2)
- DHCR7 (7-dehydrocholesterol reductase)
- BHMT2 (betaine--homocysteine S-methyltransferase 2)
- SC5D (sterol-C5-desaturase)
- SCNN1A (sodium channel epithelial 1 subunit alpha)
- THBS2 (thrombospondin 2)
- CDH1 (cadherin 1)
- CFD (complement factor D)
- EFEMP1 (EGF-like fibulin extracellular matrix protein 1)
- SQLE (squalene epoxidase)
- TGFBR3 (transforming growth factor beta receptor 3)
- OSR2 (odd-skipped related transciption factor 2)
- BLVRB (biliverdin reductase B)
- FDFT1 (farnesyl-diphosphate farnesyltransferase 1)
- HMGCR (3-hydroxy-3-methylglutaryl-CoA reductase)
- TP53I3 (tumor protein p53 inducible protein 3)
- ARG2 (arginase 2)
- F11R (F11 receptor)
- CALB1 (calbindin 1)
- RAB11FIP1 (RAB11 family interacting protein 1)
- AKR1B10 (aldo-keto reductase family 1 member B10)
- ALDH2 (aldehyde dehydrogenase 2 family member)
- LSS (lanosterol synthase)
- RPS6KA2 (ribosomal protein S6 kinase A2)
- LPCAT1 (lysophosphatidylcholine acyltransferase 1)
- SORBS1 (sorbin and SH3 domain containing 1)
- GNAL (G protein subunit alpha L)
- FAM117A (family with sequence similarity 117 member A)
- SQSTM1 (sequestosome 1)
- GSTT1 (glutathione S-transferase theta 1)
- DDX3Y (DEAD-box helicase 3 Y-linked)
- VAT1 (vesicle amine transport 1)
- SCD (stearoyl-CoA desaturase)
- MME (membrane metalloendopeptidase)
- HMGCS1 (3-hydroxy-3-methylglutaryl-CoA synthase 1)
- HSPB8 (heat shock protein family B (small) member 8)
- KDM5D (lysine demethylase 5D)
- OLFML3 (olfactomedin like 3)
- ENSA (endosulfine alpha)
- LDLR (low density lipoprotein receptor)
- CTSH (cathepsin H)
- RARRES2 (retinoic acid receptor responder 2)

Down-regulated or lower (38):
MMP1 SLC20A1 PHLDA1 STC1 CD58 CD44 LTF NET1 TMPO MAP4K4 SRSF7 NRN1 SPRY4 CCNA2 GLIPR1 NT5E NKX3-1 TNFAIP6 EIF1AX MAD2L1 ZWINT IFI44L DUSP6 CXCL1 HES1
SPRY2 TSPAN8 FOSL1 IFI44 CBR3 ETV1 CXCL8 UBE2C HERC6 IGFBP7 SLC26A2 MARCKS CXCR4

Set: LJP005 MDAMB231 24H-SB590885-10
